FEM1A
Homo sapiens, CM4AI KOLF21J CRISPRi Gene Perturbation Atlas, Harmonizome

Up-regulated genes (221):
ABCG8, ACTR3C, ADAMTS18, ALDH3A1, AMER2, ANGPTL4, ANKS4B, APOBEC4, ASB9, BATF, BATF2, BCAS2, C11orf42, C11orf96, C17orf114, C1orf116, C1orf159, C1QL4, C2CD4D, C4orf54, C7orf57, CACNG3, CAMK1G, CAMK2A, CAPN8,
CCDC121, CCER2, CCN6, CCNY, CD22, CD300A, CD8A, CDCA3, CERS4, CHN1, CHRFAM7A, CHRM4, CIDEB, CIMAP1B, CIMAP2, CISD3, CLEC3A, CLPSL1, CNGB1, COX6B1, COX7A1, CPA4, CREBBP, CRHBP, CRYBA1,
CSTF2T, CTAG2, CTRC, CYP2D6, CYP2E1, CYP3A43, CYP4B1, DHH, DIPK1C, DMXL2, DPF3, DSG3, EBF1, EBLN1, EEF1A1, EFHB, EIF2S3B, ESCO2, ESR1, EVI2A, FANCC, FCER2, FER1L6, FETUB, FGL1,
FNDC1, FNDC7, FOXG1, FOXJ1, FRK, GABRR3, GAGE10, GARIN6, GARS1, GBA3, GCNT3, GEMIN4, GFRA3, GNG13, GPR37L1, GRAP2, GSTM2, GTPBP1, HAS1, HBA2, HRG, HSD17B13, ICAM2, IL40, IL5,
ILF3, IMPG1, ING2, INHBC, ITGAM, ITGBL1, IZUMO1, JSRP1, KLF5, KLHL33, KLHL35, KRTAP5-5, LCK, LCP2, LOC122526780, LRIT3, LRRC56, LYNX1, MAFF, MBD6, METTL2B, MIS18BP1, MORN5, MR1, MS4A13,
MTMR10, MYBPC1, NANOS3, NBPF20, NFATC2, NFILZ, NHLRC4, NOD1, NPAP1, NPIPB7, NR1H4, OAZ3, OIT3, OLIG3, OR1R1, OR2A1, OR52K1, OR5V1, OSBPL6, OVCH1, PABPC1L2B, PABPC5, PAX2, PAX7, PCDH8,
PCDHB11, PCDHB13, PCDHGB7, PGAP1, PHF24, PKNOX1, PLBD1, POLH, POU3F3, POU4F1, PPM1H, PPP1R15B, PPP1R7, PRDM14, PRKAR2A, PRR33, PTCRA, PTGER4, RAD52, RBBP6, RDH12, RGPD4, RHCG, RPA4, RPL37A,
RPS29, SAMHD1, SAMM50, SBSN, SCLY, SERPINB12, SHROOM1, SIRT1, SLC12A3, SLC30A4, SLC35D3, SLC39A6, SLC46A3, SMKR1, SNX31, SPANXB1, SPANXN3, ST6GALNAC2, STC2, STK17B, TAS2R31, TBC1D8, TDRD10, TECTB, TGFB3,
TLE7, TMOD4, TRADD, TRIM50, TSHZ1, UBE2Q2, UCP3, USP50, USP53, VSIR, WFDC13, XAB2, XPNPEP2, YPEL4, ZBBX, ZBED6, ZC3H11C, ZFP92, ZNF442, ZNF568, ZNF683
